# CPC006 SKM1 6H-dorsomorphin dihydrochloride-10.0

Organism: Homo sapiens
Source: Enrichr library LINCS L1000 Chem Pert
Set type: genes differentially expressed after treatment with a drug or compound
Resource: https://clue.io/

Up-regulated or higher (118):
- INO80B (INO80 complex subunit B)
- KAT8 (lysine acetyltransferase 8)
- EPS8 (EGFR pathway substrate 8, signaling adaptor)
- FAM234B (family with sequence similarity 234 member B)
- PMP22 (peripheral myelin protein 22)
- PTPRB (protein tyrosine phosphatase receptor type B)
- C1QA (complement C1q A chain)
- ERLIN1 (ER lipid raft associated 1)
- CDK16 (cyclin dependent kinase 16)
- JUN (Jun proto-oncogene, AP-1 transcription factor subunit)
- PNLIPRP2 (pancreatic lipase related protein 2 (gene/pseudogene))
- DYNC1LI2 (dynein cytoplasmic 1 light intermediate chain 2)
- AAGAB (alpha and gamma adaptin binding protein)
- TBC1D1 (TBC1 domain family member 1)
- P2RY14 (purinergic receptor P2Y14)
- MIS18A (MIS18 kinetochore protein A)
- ADH5 (alcohol dehydrogenase 5 (class III), chi polypeptide)
- EPS8L1 (EPS8 signaling adaptor L1)
- ZNF329 (zinc finger protein 329)
- ATP6V0A1 (ATPase H+ transporting V0 subunit a1)
- TAF4 (TATA-box binding protein associated factor 4)
- NR2E3 (nuclear receptor subfamily 2 group E member 3)
- LIN7A (lin-7 cell polarity scaffold A)
- PRAF2 (PRA1 domain family member 2)
- IL17RC (interleukin 17 receptor C)
- CDH3 (cadherin 3)
- ITGB3 (integrin subunit beta 3)
- CEP104 (centrosomal protein 104)
- IDUA (alpha-L-iduronidase)
- BCKDHB (branched chain keto acid dehydrogenase E1 subunit beta)
- DCAF13 (DDB1 and CUL4 associated factor 13)
- STUM (stum, mechanosensory transduction mediator homolog)
- CDHR1 (cadherin related family member 1)
- ITGA2 (integrin subunit alpha 2)
- POLE2 (DNA polymerase epsilon 2, accessory subunit)
- ANKRD10 (ankyrin repeat domain 10)
- NALF2 (NALCN channel auxiliary factor 2)
- ITGB4 (integrin subunit beta 4)
- STX1A (syntaxin 1A)
- DIDO1 (death inducer-obliterator 1)
- RBCK1 (RANBP2-type and C3HC4-type zinc finger containing 1)
- PMPCA (peptidase, mitochondrial processing subunit alpha)
- ACAA2 (acetyl-CoA acyltransferase 2)
- DKFZP434A062 (uncharacterized LOC26102)
- ATRX (ATRX chromatin remodeler)
- NUDT21 (nudix hydrolase 21)
- DYRK2 (dual specificity tyrosine phosphorylation regulated kinase 2)
- APOA1 (apolipoprotein A1)
- NAXD (NAD(P)HX dehydratase)
- ATP6V1E1 (ATPase H+ transporting V1 subunit E1)
- ATP2B1 (ATPase plasma membrane Ca2+ transporting 1)
- C1QB (complement C1q B chain)
- BCL10 (BCL10 immune signaling adaptor)
- EI24 (EI24 autophagy associated transmembrane protein)
- ECE2 (endothelin converting enzyme 2)
- CTRB2 (chymotrypsinogen B2)
- WSB1 (WD repeat and SOCS box containing 1)
- CPA2 (carboxypeptidase A2)
- CASP1 (caspase 1)
- PRKX (protein kinase cAMP-dependent X-linked catalytic subunit)
- NPAS1 (neuronal PAS domain protein 1)
- WASHC4 (WASH complex subunit 4)
- ST3GAL6 (ST3 beta-galactoside alpha-2,3-sialyltransferase 6)
- ENPP1 (ectonucleotide pyrophosphatase/phosphodiesterase 1)
- CHML (CHM like Rab escort protein)
- IL16 (interleukin 16)
- ITGBL1 (integrin subunit beta like 1)
- ADCY9 (adenylate cyclase 9)
- ITGA4 (integrin subunit alpha 4)
- UBQLN2 (ubiquilin 2)
- ETV5 (ETS variant transcription factor 5)
- NRG1 (neuregulin 1)
- ALPG (alkaline phosphatase, germ cell)
- CASKIN2 (CASK interacting protein 2)
- CLIP1 (CAP-Gly domain containing linker protein 1)
- CDC14B (cell division cycle 14B)
- FBXO7 (F-box protein 7)
- NTRK2 (neurotrophic receptor tyrosine kinase 2)
- NR2F6 (nuclear receptor subfamily 2 group F member 6)
- CA4 (carbonic anhydrase 4)
- HUS1 (HUS1 checkpoint clamp component)
- P2RY2 (purinergic receptor P2Y2)
- DNTTIP2 (deoxynucleotidyltransferase terminal interacting protein 2)
- APEH (acylaminoacyl-peptide hydrolase)
- CDC14A (cell division cycle 14A)
- ABHD4 (abhydrolase domain containing 4, N-acyl phospholipase B)
- FBXW10B (F-box and WD repeat domain containing 10B)
- CUL9 (cullin 9)
- PTPRJ (protein tyrosine phosphatase receptor type J)
- CCL18 (C-C motif chemokine ligand 18)
- RETREG2 (reticulophagy regulator family member 2)
- TRIM13 (tripartite motif containing 13)
- IGHM (immunoglobulin heavy constant mu)
- IDH3A (isocitrate dehydrogenase (NAD(+)) 3 catalytic subunit alpha)
- NOS2 (nitric oxide synthase 2)
- ASB4 (ankyrin repeat and SOCS box containing 4)
- CADM4 (cell adhesion molecule 4)
- ANGPT2 (angiopoietin 2)
- NEMP1 (nuclear envelope integral membrane protein 1)
- CCND2 (cyclin D2)
- ALDH6A1 (aldehyde dehydrogenase 6 family member A1)
- ADAM28 (ADAM metallopeptidase domain 28)
- COX7C (cytochrome c oxidase subunit 7C)
- PGRMC1 (progesterone receptor membrane component 1)
- HNRNPA3 (heterogeneous nuclear ribonucleoprotein A3)
- COIL (coilin)
- BCKDK (branched chain keto acid dehydrogenase kinase)
- NOS3 (nitric oxide synthase 3)
- ING1 (inhibitor of growth family member 1)
- NPBWR2 (neuropeptides B and W receptor 2)
- ATP5PO (ATP synthase peripheral stalk subunit OSCP)
- PATJ (PATJ crumbs cell polarity complex component)
- GYG2 (glycogenin 2)
- BAP1 (BRCA1 associated deubiquitinase 1)
- MLF1 (myeloid leukemia factor 1)
- PTPRC (protein tyrosine phosphatase receptor type C)
- ATP6V0E1 (ATPase H+ transporting V0 subunit e1)
- CA3 (carbonic anhydrase 3)

Down-regulated or lower (95):
- SLC38A6 (solute carrier family 38 member 6)
- CD24 (CD24 molecule)
- C6orf62 (chromosome 6 open reading frame 62)
- FERMT2 (FERM domain containing kindlin 2)
- HCG4B (HLA complex group 4B)
- EGFR (epidermal growth factor receptor)
- RNASEH2A (ribonuclease H2 subunit A)
- IPO13 (importin 13)
- TIMM9 (translocase of inner mitochondrial membrane 9)
- FAM13A (family with sequence similarity 13 member A)
- XPNPEP3 (X-prolyl aminopeptidase 3)
- QTGAL (queuosine-tRNA galactosyltransferase)
- MAP4K4 (mitogen-activated protein kinase kinase kinase kinase 4)
- COPB2 (coat protein complex I subunit beta 2)
- NRAS (NRAS proto-oncogene, GTPase)
- HPRT1 (hypoxanthine phosphoribosyltransferase 1)
- CPNE6 (copine 6)
- ZNF821 (zinc finger protein 821)
- LHX1 (LIM homeobox 1)
- FAM163A (family with sequence similarity 163 member A)
- KCNJ12 (potassium inwardly rectifying channel subfamily J member 12)
- PRCP (prolylcarboxypeptidase)
- CTAG2 (cancer/testis antigen 2)
- DCHS1 (dachsous cadherin-related 1)
- BCAN (brevican)
- PLXNA1 (plexin A1)
- EFCAB11 (EF-hand calcium binding domain 11)
- CASP2 (caspase 2)
- ATXN7L1 (ataxin 7 like 1)
- ICAM3 (intercellular adhesion molecule 3)
- PSMG1 (proteasome assembly chaperone 1)
- EPAS1 (endothelial PAS domain protein 1)
- PLP1 (proteolipid protein 1)
- ATP2B2 (ATPase plasma membrane Ca2+ transporting 2)
- EMC8 (ER membrane protein complex subunit 8)
- COX5A (cytochrome c oxidase subunit 5A)
- BSPRY (B-box and SPRY domain containing)
- MELK (maternal embryonic leucine zipper kinase)
- DSP (desmoplakin)
- HS3ST1 (heparan sulfate-glucosamine 3-sulfotransferase 1)
- SIKE1 (suppressor of IKBKE 1)
- CNOT4 (CCR4-NOT transcription complex subunit 4)
- BAHD1 (bromo adjacent homology domain containing 1)
- PPP1R17 (protein phosphatase 1 regulatory subunit 17)
- KLHL21 (kelch like family member 21)
- ZMYM2 (zinc finger MYM-type containing 2)
- ARL6IP4 (ARF like GTPase 6 interacting protein 4)
- SEC61A2 (SEC61 translocon subunit alpha 2)
- COASY (Coenzyme A synthase)
- IL1B (interleukin 1 beta)
- SOD2 (superoxide dismutase 2)
- AMBN (ameloblastin)
- EPB41L2 (erythrocyte membrane protein band 4.1 like 2)
- NQO2 (N-ribosyldihydronicotinamide:quinone dehydrogenase 2)
- HSP90AB1 (heat shock protein 90 alpha family class B member 1)
- NPHP4 (nephrocystin 4)
- PLS3 (plastin 3)
- LRFN4 (leucine rich repeat and fibronectin type III domain containing 4)
- CORO1A (coronin 1A)
- ACTB (actin beta)
- ATRN (attractin)
- ATP2C1 (ATPase secretory pathway Ca2+ transporting 1)
- SESN1 (sestrin 1)
- CLCN3 (Cl-/H+ antiporter 3)
- EIF1AX (eukaryotic translation initiation factor 1A X-linked)
- FMO2 (flavin containing dimethylaniline monoxygenase 2)
- SERPINB3 (serpin family B member 3)
- CEP164 (centrosomal protein 164)
- GCH1 (GTP cyclohydrolase 1)
- SHB (SH2 domain containing adaptor protein B)
- BPESC1 (blepharophimosis, epicanthus inversus and ptosis candidate 1)
- HSPH1 (heat shock protein family H (Hsp110) member 1)
- COG7 (component of oligomeric golgi complex 7)
- RGS10 (regulator of G protein signaling 10)
- CYP3A43 (cytochrome P450 family 3 subfamily A member 43)
- RINT1 (RAD50 interactor 1)
- PGRMC1 (progesterone receptor membrane component 1)
- CYLD (CYLD lysine 63 deubiquitinase)
- ADO (2-aminoethanethiol dioxygenase)
- GALR3 (galanin receptor 3)
- IFT74 (intraflagellar transport 74)
- ARF1 (ARF GTPase 1)
- PIK3C3 (phosphatidylinositol 3-kinase catalytic subunit type 3)
- SMNDC1 (survival motor neuron domain containing 1)
- PLSCR4 (phospholipid scramblase 4)
- CLINT1 (clathrin interactor 1)
- PDS5B (PDS5 cohesin associated factor B)
- ELK4 (ETS transcription factor ELK4)
- LOC100499177
- IGHM (immunoglobulin heavy constant mu)
- ARHGEF17 (Rho guanine nucleotide exchange factor 17)
- GRN (granulin precursor)
- LPGAT1 (lysophosphatidylglycerol acyltransferase 1)
- CASP6 (caspase 6)
- FEV (FEV transcription factor, ETS family member)
